Organism: Homo sapiens
Source: Harmonizome dataset LINCS L1000 CMAP Signatures of Differentially Expressed Genes for Small Molecules
Set type: small molecule perturbation
Association: gene-small molecule associations by differential expression of gene following small molecule perturbation
Measurement: gene expression by L1000 assay

Increased expression (48):
TAGLN UCP2 GOLM1 TTC39A KLHL24 RAB11FIP1 BID MAPT BPIFA1 HMOX1 1060P11.3 CD44 FGA MSMB PLPP1 SCARB1 MTSS1 F13A1 E2F2 MAOA SIDT2 SAT1 LCN2 TARP MME
CYP4B1 TACSTD2 ZBTB18 TMEM135 EZR VDAC1 LITAF ASCL1 SPON2 TCN1 GLUL CD24 MUC1 EPHX1 PEG10 ABAT OPTN MAGED2 SELENOP PBXIP1 SCD EFNA1 CCNG2

Decreased expression (40):
APOBEC3B AURKA BTG3 CCND1 CD69 CLEC2B CXCL11 CXCL14 DTL DUSP6 EIF5 EMX2 ETV1 GGH GNAS GPER1 GRIA2 HK2 HPGD IER3 IFRD2 IL13RA2 KIF14 LYPD1 MACF1
MGLL MTERF3 NPTX2 PLAT PPARG S100A2 SEH1L SLC20A1 SPRY2 SRSF2 SUV39H1 TENT5A TLR4 UGT2B17 YRDC

Gene set: BRD-K70401845_erlotinib_HCC515_24_h_1.11_um
